Gene set: Fluocinolone Acetonide-2.5 mg/kg in Corn Oil-Rat-Liver-3d
Species: Rattus norvegicus
Database: Enrichr library DrugMatrix
Set type: genes differentially expressed in rat or human cells and tissues after a compound
Resource: https://ntp.niehs.nih.gov/drugmatrix/

Up-regulated or higher (347):
A2m, Aadat, Abhd2, Acaa1b, Acaa2, Acadl, Acads, Acadvl, Acsl4, Acss2, Acta2, Acy1, Adh1c, Adhfe1, Adora3, Adtrp, Agt, Ak2, Akap17a, Akr1c14, Alad, Alcam, Amfr, Anapc11, Ang,
Ankrd13c, Apcs, Apoa1, Apoa5, Apoe, Arhgef3, Asgr1, Aspg, Atf3, Atp1b1, Atp5f1a, Atp5f1c, Atp5mf, Atp5pb, Atp5po, Atp6v0b, Atp6v1c1, Atp6v1f, Avpr1a, Bag3, Bola1, Bri3, Btf3, Btg2, C17h6orf62-ps1,
C2, C3, C4bpb, C5l1, Calm2, Carhsp1, Cavin3, Ccdc126, Cd36, Cd74, Cdc50b, Cdip1, CES5, Cfap20, Chac1, Chchd3, Chpt1, Cidea, Clta, Cmbl, Cops4, Cox5a, Cox7b, Cpa1, Cpt1a,
Crat, Ctsh, Ctsl, Cxcl1, Cyp2c6, Cyp2e1, Cyp4f6, Cyp7a1, Ddhd1, Decr1, Depp1, Dgat2, Dnpep, Ece1, Eci3, Eef1b2, Ehhadh, Eif3h, Emc3, Enc1, Ephx2, Etfb, Ets2, F10, F5,
Faap24, Fabp1, Fabp2, Fads2, Fah, Fahd2a, Fasn, Fbp1, Fbxw5, Fcgrt, Fetub, Fmo3, Fmo5, Fos, Ftcd, Fth1, Fuca1, Fzd5, G6pc1, Gabarap, Gadd45a, Gck, Gckr, Gdf15, Glul,
Gne, Gnmt, Grpel1, Gsta3, Haao, Hacl1, Hadh, Hadhb, Hdip1, Herpud1, Hexa, Hmga2, Hmgb1, Hmgcr, Hmgn1, Hnrnpm, Hpn, Hsd17b10, Hsd17b2, Hsd17b6, Hspa8, Hspe1, Iah1, Ibsp, Id2,
Idi1, Ier2, Ifrd1, Igfbp2, Irf7, Itih3, Itih4, Itpa, Jun, Junb, Kctd6, Klf6, Klf9, Lcat, Ldha, Lhpp, Lipc, Lmbrd1, LOC679725, Man1a1, Mat1a, Mfsd2a, Mgmt, Mrpl28, Mrpl41,
Mrps12, Mrps28, Mrps35, Mtarc2, Mtx2, Mvd, Napa, Naxd, Ndufa3, Ndufa5, Ndufb5, Ndufb7, Ndufb8, Ndufs2, Ndufs6, Ndufs7, Ndufv2, Nit1, Nlgn2, Nme2, Nme3, Nop53, Npc2, Nptxr, Nqo1,
Nr0b2, Ntmt1, Nudt4, Nupr1, Oas1k, Onecut1, Orm1, Os9, Osgin1, Pacc1, Park7, Pccb, Pdcd2, Pemt, Pgcka1, Pgrmc2, Phb2, Pklr, Plaat3, Plin3, Plpp3, Pmvk, Pnpla2, Popdc2, Ppcs,
Ppp1r3c, Prelid1, Prlr, Prodh2, Prxl2b, Psenen, Psma5, Psma6, Psmb10, Psmb3, Psmb4, Psmb7, Psmb9, Psmc1, Psmc2, Psme1, Psme2, Pts, Pttg1ip, Pxmp2, Pyroxd2, Rab17, Ran, Rbbp7, Rbis,
Rbm8a, Rbp1, Reep6, Retreg1, Retsat, RGD1561181, RGD1564906, RGD1565157, Rnaset2, Rnf130, Rpl10, Rpl10a, Rpl12, Rpl23, Rpl29, Rpl32, Rpl35a, Rps10, Rps11, Rps15, Rps17, Rps19, Rps3a, Rps5, Rps6,
Rps7-ps20, Rps8, Rrbp1, Sar1b, Sdc2, Sdf4, Sdhb, Sds, Selenoh, Selenow, Sephs2, Serpina10, Serpina11, Serpina3n, Serpina7, Serping1, Slc25a25, Slc25a30, Slc38a2, Smpd1, Snrnp25, Snrpel1, Sod1, Son, Spp2,
Sqor, Srd5a1, Srrm2, Stard10, Stat3, Sub1, Sult1a1, Sult2a1, Swi5, Tacr1, Tars1, Tbca, Tgoln2, Timm10, Timm8a1, Tmem11, Tmem14c, Tmem150a, Tmem256, Tnfrsf9, Tpsb2, Tpt1, Tsku, Tspan31, Txn1,
Txnip, Tyrobp, Ube2l6, Upb1, Uqcrh, Urah, Urod, Use1, Usp18, Vdac3, Vegfa, Vkorc1, Vrk3, Washc3, Wbp1l, Wbp2, Yars1, Ybx1, Ywhah, Zfand6, Zfp36, Zfp638

Down-regulated or lower (253):
Sod2, Arg1, Mtch2, Cideb, Slc22a18, Cyp2a2, Ubqln1, Ddc, Atg101, Akr1d1, Ddx1, Rb1, Mcee, Bzw1, Sec23b, Srsf5, Selenbp1, Ndufb11, Prkd3, Dcxr, Baat, Cela1, Kansl1l, Bckdhb, Sdf2l1,
Cd302, Ddx6, Vps29, RGD1565889, Rpl6, Cyp3a18, Hmgcs1, Gdi2, Mif, Gpm6a, Dpyd, Nt5e, Agxt2, Smim14, Eif5, Hspa5, Kynu, Dhrs3, Tmem205, Dmgdh, Echs1, Tmbim6, Dpys, Olr59, Sparc,
Apoc1, Serpina3m, Rexo2, Serpina3c, Me1, Tm4sf4, Mgst1, Cyb5a, Pigr, Cbs, P4hb, Stac3, Eef2, Cd14, Uso1, Gucy1b2, Ccdc47, Pgap6, Tmed7, Rnls, Otc, Grhpr, Cept1, Gstt3, Srsf11,
Rras2, Map2k5, Ces1c, Gc, Gamt, Pdia4, Ldhal1, Slc2a2, Slco1a1, Apoa2, Atp6ap2, LOC302085, Ldhd, Oxa1l, Slc16a1, Stmp1, Rfx7, Dio1, Copb2, Bcas2, Pgrmc1, Golga7, Tsc22d1, Bsg, Akr7a3,
LOC685548, Acly, Maob, Immt, Atp5mc3, Nrep, Bet1, Adi1, Copa, Mst1, Hrg, Ephx1, Tmem176a, Pnp, Sec22b, Prdx4, Ak3, Zfp36l1, Acad8, Gbe1, Crot, Inmt, Ssr2, Vtn, Ppa1,
Cldn3, Ccl6, Cth, Cops9, Gclc, Ppp2r1b, Crem, Rdh16, Aox1, Acsl1, Mpst, Serpind1, Akap4, Cyp3a23-3a1, Fabp7, Selenof, Mrpl15, Nit2, Canx, Spcs3, Bkgd, Pecr, Ppp2r5e, Pah, Dhtkd1,
Clu, Cdo1, Tst, Khk, Cpb2, HSD3B, Slc19a2, Ugt2b15, Copz1, Lrp1, Fmo1, Cfi, Tmed2, Ctsc, Sert1, Hsd3b7, Plg, Cdc50a, Comt, Slc10a1, Lman1, Gldc, Enpp2, C13h1orf115, Tmt1a,
Acadm, Tram1, Csad, Rarres2, Mrpl16, Pgk1, Nnt, Anp32a, Rpl39, Dnase1l3, Pdia3, SULT1C1, Nipsnap1, Nedd4, Ppif, Nfe2l2, Mpc1, Coa5, Cmpk1, Tubb4b, Creg1, Slc27a2, Sigmar1, Prdx1, Kcna2,
Yipf1, Isca2, Alb, Serf2, Acox2, Pck1, Abhd14b, Slc39a8, Uqcrc2, Hao2, Tcp1, Psma1, Nipsnap3a, Nsdhl, Htra1, Insig2, Selenop, Sec11a, Cdc42, Ca3, Cyp2c22, Pabir1, Dstn, Shfl, Magt1,
Scp2, Npm1, Cxcl12, Cyp2c11, Gsta2, Adss2, Mrps5, Cyp1a2, Sult1e1, Cycs, Ugp2, Pon1, Gnpnat1, Serp1, Mal2, Igfbp3, C4bpa, Cyp51, Abi1, C9, G0s2, Sccpdh, Arf5, Arhgef7, Lamp2,
Csrp1, Gstm1, Atosa
